Organism: Homo sapiens
Source: Enrichr library LINCS L1000 Chem Pert Consensus Sigs
Set type: genes differentially expressed after treatment with a drug or compound
Resource: https://maayanlab.cloud/sigcom-lincs/#/Download

Up-regulated or higher (236):
ABHD4 ACP2 ADAM12 ADM AKR1C1 AKR1C2 AKR1C3 ALCAM ALDH3A1 AMIGO2 APOD ARG2 ARHGEF2 ASNS ATF4 ATF5 ATP9A AUTS2 BASP1 BCAT1 BMP7 BTG1 CALR CANX CBS
CCPG1 CD14 CD163 CD44 CDK14 CDKN1B CEACAM6 CEBPB CEBPG CEMIP CHAC1 CHST15 CIT CKAP4 CLCN3 CLGN COL11A1 COL5A2 COXFA4L2 CREB3L1 CREB3L2 CST1 CTH CTSA CTSB
CTSD CXCL12 CYP1B1 DCTD DDIT3 DDIT4 DHRS7 DNAJB9 DNAJC1 DNAJC10 DNAJC12 DRAM1 DST E2F2 ECPAS EDEM1 EIF1 EIF2AK3 EIF4EBP1 EMC3 ENO2 ENPP1 EPHX1 ERP29 ERP44
ETS2 FICD FKBP11 FNDC3A FTH1 FTL FYN GADD45A GALNT7 GBE1 GCLM GDF15 GFPT1 GHITM GOLPH3L GPX2 GRIA2 GTPBP2 HERPUD1 HLA-B HLA-C HMOX1 HSP90B1 HSPA13 HSPA5
HYOU1 IFRD1 IGF2R INHBE IRS2 JCHAIN KCNE4 KDELR2 KEAP1 LAMP1 LAPTM4A LONP1 LOX LOXL2 LRP4 MAGT1 MANF MAP7 MLLT11 MTHFD2 MYDGF NANS NFE2L1 NQO1 NT5E
NTRK2 NUCB2 NUPR1 OGT OLFM1 OS9 OXTR P4HA1 P4HA2 P4HB PCK2 PCSK1 PDIA3 PDIA4 PDIA6 PGD PGRMC2 PHGDH PIEZO1 PIP5K1B PLIN2 PLOD2 POU2AF1 PPIB PRDX4
PSAP PSAT1 PTX3 PYCR1 RAD23B RCAN1 RCN1 REEP5 RPN1 RPN2 RRBP1 S100P SARAF SCG2 SDF2L1 SEC24D SEC61A1 SEC61B SEC62 SEC63 SEL1L SEL1L3 SERP1 SETD5 SHMT2
SLC12A2 SLC1A4 SLC1A5 SLC2A1 SLC31A1 SLC33A1 SLC35B1 SLC38A1 SLC38A10 SLC38A2 SLC39A14 SLC39A6 SLC39A8 SLC3A2 SLC7A1 SLC7A11 SLC7A5 SMOX SPCS3 SPOCK1 SQSTM1 SRPRA SRPRB SSR1 SSR2
SSR4 ST3GAL1 ST7 STC2 STT3A SYT1 TCEA1 TES TFF3 TGFBI TIMP4 TM9SF2 TM9SF3 TMED10 TMED2 TMED9 TMEM214 TMEM268 TMEM59 TNFRSF17 TP63 TRAM1 TRIB3 TRIM2 TSC22D3
TXNDC15 TXNRD1 UAP1 UCHL1 UGDH VEGFA VGLL4 VOPP1 XBP1 XPOT ZBTB38

Down-regulated or lower (247):
AAMDC, ABCD3, ACAA1, ACAT2, ACTG2, ADAMTS1, ADGRL2, ADH1B, AGT, AHCY, AKAP12, ALB, ALDH1A2, ANPEP, ANXA3, AOC3, AOX1, APOBEC3G, AQP1, ARHGAP29, ASRGL1, BCL2A1, BIK, BIRC3, BZW2,
C7, CARD10, CASP1, CAV2, CCDC86, CCL20, CCN1, CCNA1, CCNE1, CD1E, CD200, CDC42EP3, CETN2, CFAP20, CHP1, CHRDL1, CIAO2B, CIAPIN1, CIB1, CILP, CLDN10, CLNS1A, CNN1, CNN3, COA4,
COG2, COLEC11, CRIP1, CRYZ, CTSV, CYB5A, CYCS, CYP2E1, CYP4B1, DAPK1, DES, DHCR24, DIMT1, DLAT, DNAJB1, EDNRB, EFHD1, EGR1, EIF1AY, EIF5A, ENC1, EPS8L1, EYA1, F2RL1, F8,
FAM107A, FDFT1, FILIP1L, FKBP1B, FLRT3, FOS, FXYD1, GADD45B, GATA6, GATM, GLUL, GMPR, GSTA1, GSTM3, GTPBP8, HAUS7, HMG20B, HMGCR, HMGCS1, HOPX, HPGD, HS3ST1, HSPH1, IARS2, ID4,
IDH3A, IDI1, IER3, IFIT1, IFT57, IFT88, IGF2BP3, IL1R2, IL1RAP, IL1RN, INSIG1, ISG15, ISOC1, ITGAE, KCTD12, KIT, KLK10, KLK11, KLK7, KLK8, KRT19, LACTB2, LCN2, LDB3, LGR4,
LPAR6, LPIN1, LPL, LPXN, LRRC17, LSM7, MAGEA12, MAGEA3, MAGEA6, MAL, MAMLD1, MARCKSL1, MCAM, ME2, MGP, MLF1, MMD, MMP7, MOAP1, MRPL20, MRPL33, MT1E, MT1H, MTERF3, MYCBP,
NDN, NDUFAF4, NDUFB6, NOP16, NR2F1, NSDHL, NSG1, OSBPL1A, PAK1, PDLIM3, PDSS1, PFKP, PHYH, PIK3R3, PLAAT4, PLCB3, PLEKHF2, PLN, PLS1, PNMA1, PNMA8A, POLG2, POLR2F, POLR2I, POLR2L,
PPIF, PRKAR2B, PTBP2, PTGER2, PTGER4, PTGS1, PUF60, PXMP2, QDPR, RAB11FIP1, RAB4A, RAB5C, RAI2, RARRES1, RASL12, RBP1, RCBTB2, RGS2, RIPK4, RNASE1, RPA3, RPS4Y1, RRAD, RRS1, S100A10,
SAMHD1, SCD5, SCEL, SDHD, SELENOW, SERPINE2, SERPINF1, SFRP1, SLC3A1, SMTN, SOCS1, SORL1, SP110, SPA17, SPON1, SQLE, SRI, SST, STC1, SUGCT, SVIL, TACSTD2, TAGLN, TAX1BP3, TBCB,
TCF21, TGM2, TIPARP, TKTL1, TM4SF1, TMEM100, TMEM131L, TMPRSS3, TNNT1, TPM1, TPSAB1, TPSB2, TRIB2, TUBB2A, UQCRFS1, VNN1, VTCN1, WFDC2, WWC2, WWTR1, ZBED2, ZNF185

Gene set: Caffeic-Acid
